# KLF1 KO MOUSE GSE36427 CREEDSID GENE 1562 DOWN

Organism: Mus musculus (genes given as human orthologs)
Source: ChEA3 benchmark signatures
Content: genes that go down after a single transcription factor is knocked out, knocked down or overexpressed (GEO study)

Genes (228):
MRPL42, GIPC2, ARL6IP5, RHD, SLC25A46, SLC4A1, SRGN, SFR1, PSIP1, HPRT1, ICAM4, PRPS1, ZMYND19, TRIM59, MEMO1, IFRD1, RALY, APEH, YBX3, SETD3, CCNB1IP1, SLC20A1, NUDT19, ACYP2, KLHL27,
FOS, SLC25A37, ARL6IP6, DUSP1, DCK, ECHDC1, MRPL9, TUBGCP5, DHRS11, COL11A1, ALG5, SNHG8, TXLNG, CYB5R4, SLC22A4, KMT5A, FADS1, SMCO4, KEL, HOMER2, CYP4B1, ISCA1, RMND5A, SP3, ADAM10,
CDC7, BCAP29, LARP1, BIRC5, ZDHHC14, TFAM, PTH1R, STX2, TMLHE, ABCG4, OPN3, COMMD6, MT2A, NUP210, FBXO33, ARRB1, SSR3, PPM1G, POU3F3, PTPMT1, ANK1, CTBP1, B3GALNT2, TASP1, DLK1,
BPGM, UBAC1, XIST, LBR, NDUFS2, ERMAP, CTSE, UCHL5, ACKR3, INHA, MST1, IRF7, NME3, FBXO8, MTM1, RHOBTB2, CCK, PSMB7, HEMGN, ACTR6, NDUFAF4, HDAC11, CSDE1, PIGQ, FOXN2,
MMAA, PLD4, TRIOBP, ACSS1, AHSP, NMNAT3, XPOT, USP38, KCNN4, HOXB13, HRH4, SLC27A3, APOB, ZBTB1, L2HGDH, UTP18, RABGGTB, PYCR2, HMGB3, SAA1, HSPA12B, MEPE, SPNS2, SLC16A6, GMPR,
WDR83OS, SARAF, SLC25A38, OLFM1, ADCY7, PKLR, ADD2, KLF1, PRR13, DNAJA4, CCL3, PABPC4, SGK3, SERPIND1, ACP5, ACOT11, ERMP1, KTI12, KLHDC2, ANKRD40, EEF1A2, MGST3, TCP11, GNL3, JOSD2,
TMC6, NMD3, BIRC2, KLHL21, WNT7A, UCHL3, RPIA, CHCHD10, MED20, IPO7, MT1A, UXS1, ARL1, ATF1, CACNA1G, HEBP1, TINAGL1, CDC50B, TFRC, BLVRB, PALS2, RPL17, DHH, SPP1, VMA21,
CD24, B2M, ISY1, TMEM41A, EIF4A2, ANKRD13C, PNPLA7, ANKRD49, POLR1D, NHP2, NSUN2, ABCB6, POM121, IREB2, ALAD, SCOC, NOA1, TBC1D24, EMC10, RCN1, NEPNP, PLEK2, ASB17, ALDH9A1, COMT,
PTP4A3, FTSJ3, DRAP1, POLA1, EFHD2, LRRC56, RHOA, HTATIP2, TFDP1, PIM2, HNRNPF, ARFGAP3, MTFR1, COP1, PHETA2, XRCC5, PLCE1, NOCT, ZCCHC9, CCDC71L, MYC, DMTN, PPID, CCNE2, ANP32B,
EIF1AX, SELENOT, TMED5
